Organism: Homo sapiens
Source: Enrichr library LINCS L1000 Chem Pert
Set type: genes differentially expressed after treatment with a drug or compound
Resource: https://clue.io/

Up-regulated or higher (92):
ID3, IMPG1, PPP1CA, OLFML2B, PARM1, EHD2, ALDH1A3, ZNF10, MARS1, ITCH, PRR5, ISG20L2, TANC2, KAZN, ITGA2B, AASS, PTGDR, TDRD3, ADRA1A, NR0B2, DNAJC6, NPDC1, FOXC2, MRPL15, COMMD8,
ABCC5, ADCYAP1, PPIA, IL13RA1, SPAG1, CFH, KCNJ12, FTSJ1, LOC145678, TM9SF1, IDUA, COL4A3, MLEC, PCLAF, RENBP, IFT81, NYX, LILRB3, HAVCR1, C1orf56, HNRNPA3, BNIP1, TSKU, ATP6V0E1, AAGAB,
IQSEC3, BBS4, LDHA, PRPF18, TBC1D1, MTA1, CDC14A, MAU2, LOX, DTNA, IL16, ABHD6, KCNQ2, CDC42EP4, NRIP3, LOC100507619, CCND1, SHTN1, KNG1, HUNK, NR4A1, TALDO1, WASHC3, JUN, KRT6A,
ADCY1, ST8SIA3, LSM14A, PPFIBP2, ART3, CACNA1I, MPZL1, CTBP2, SOS2, MTERF4, NR0B1, ID4, SEC63, TAPBPL, NPRL3, CCL17, BEX4

Down-regulated or lower (104):
- ABCC3 (ATP binding cassette subfamily C member 3)
- ABCD1 (ATP binding cassette subfamily D member 1)
- ACAT2 (acetyl-CoA acetyltransferase 2)
- ADCY7 (adenylate cyclase 7)
- ADRB2 (adrenoceptor beta 2)
- AFM (afamin)
- AGAP2 (ArfGAP with GTPase domain, ankyrin repeat and PH domain 2)
- AGL (amylo-alpha-1,6-glucosidase and 4-alpha-glucanotransferase)
- AMZ2 (archaelysin family metallopeptidase 2)
- ARHGEF18 (Rho/Rac guanine nucleotide exchange factor 18)
- ARID4B (AT-rich interaction domain 4B)
- ARMH3 (armadillo like helical domain containing 3)
- ASF1A (anti-silencing function 1A histone chaperone)
- ASGR2 (asialoglycoprotein receptor 2)
- ATP2A3 (ATPase sarcoplasmic/endoplasmic reticulum Ca2+ transporting 3)
- ATP5PD (ATP synthase peripheral stalk subunit d)
- B4GALT3 (beta-1,4-galactosyltransferase 3)
- BABAM2 (BRISC and BRCA1 A complex member 2)
- BACE2 (beta-secretase 2)
- BCAT1 (branched chain amino acid transaminase 1)
- BCL6 (BCL6 transcription repressor)
- BCLAF1 (BCL2 associated transcription factor 1)
- BEND5 (BEN domain containing 5)
- BLNK (B cell linker)
- BLOC1S1 (biogenesis of lysosomal organelles complex 1 subunit 1)
- BLVRA (biliverdin reductase A)
- BRF2 (BRF2 general transcription factor IIIB subunit)
- BTF3 (basic transcription factor 3)
- C6orf62 (chromosome 6 open reading frame 62)
- CA5BP1 (carbonic anhydrase 5B pseudogene 1)
- CACNB1 (calcium voltage-gated channel auxiliary subunit beta 1)
- CAPNS1 (calpain small subunit 1)
- CAPRIN1 (cell cycle associated protein 1)
- CASP10 (caspase 10)
- CASP2 (caspase 2)
- CCDC15 (coiled-coil domain containing 15)
- CCT8L2 (chaperonin containing TCP1 subunit 8 like 2)
- CCZ1 (CCZ1 vacuolar protein trafficking and biogenesis associated)
- CD207 (CD207 molecule)
- CDH4 (cadherin 4)
- CDK19 (cyclin dependent kinase 19)
- CENPM (centromere protein M)
- CEP135 (centrosomal protein 135)
- CHD2 (chromodomain helicase DNA binding protein 2)
- CHRNG (cholinergic receptor nicotinic gamma subunit)
- CIB2 (calcium and integrin binding family member 2)
- CIRBP (cold inducible RNA binding protein)
- CISD1 (CDGSH iron sulfur domain 1)
- CMPK1 (cytidine/uridine monophosphate kinase 1)
- COPS7A (COP9 signalosome subunit 7A)
- COPS7B (COP9 signalosome subunit 7B)
- COPS8 (COP9 signalosome subunit 8)
- CPNE3 (copine 3)
- CUL5 (cullin 5)
- DDX10 (DEAD-box helicase 10)
- DEPDC1 (DEP domain containing 1)
- DHDDS (dehydrodolichyl diphosphate synthase subunit)
- DHRS2 (dehydrogenase/reductase 2)
- DLEC1 (DLEC1 cilia and flagella associated protein)
- DRD1 (dopamine receptor D1)
- DUSP3 (dual specificity phosphatase 3)
- EBP (EBP cholestenol delta-isomerase)
- EPB41L1 (erythrocyte membrane protein band 4.1 like 1)
- ERBB3 (erb-b2 receptor tyrosine kinase 3)
- ESS2 (ess-2 spliceosome associated protein)
- FBRS (fibrosin)
- FH (fumarate hydratase)
- FMO2 (flavin containing dimethylaniline monoxygenase 2)
- FST (follistatin)
- GAPDH (glyceraldehyde-3-phosphate dehydrogenase)
- GGCX (gamma-glutamyl carboxylase)
- GHRHR (growth hormone releasing hormone receptor)
- GOLGB1 (golgin B1)
- H2AC11 (H2A clustered histone 11)
- H2BC8 (H2B clustered histone 8)
- HADHB (hydroxyacyl-CoA dehydrogenase trifunctional multienzyme complex subunit beta)
- HEMK1 (HemK methyltransferase 1, mitochondrial release factors N(5)-glutamine)
- HESX1 (HESX homeobox 1)
- IL1R1 (interleukin 1 receptor type 1)
- ITGAE (integrin subunit alpha E)
- KHDC4 (KH domain containing 4, pre-mRNA splicing factor)
- LSR (lipolysis stimulated lipoprotein receptor)
- MAPKAPK5 (MAPK activated protein kinase 5)
- METRN (meteorin, glial cell differentiation regulator)
- MLLT11 (MLLT11 transcription factor 7 cofactor)
- MRPS16 (mitochondrial ribosomal protein S16)
- MTCL1 (microtubule crosslinking factor 1)
- NMRK1 (nicotinamide riboside kinase 1)
- NPRL2 (NPR2 like, GATOR1 complex subunit)
- NRSN2 (neurensin 2)
- NRTN (neurturin)
- PAK4 (p21 (RAC1) activated kinase 4)
- PIN1 (peptidylprolyl cis/trans isomerase, NIMA-interacting 1)
- PLXND1 (plexin D1)
- POLE2 (DNA polymerase epsilon 2, accessory subunit)
- RAB4A (RAB4A, member RAS oncogene family)
- RRN3 (RNA polymerase I transcription factor RRN3)
- SMARCA4 (SWI/SNF related BAF chromatin remodeling complex subunit ATPase 4)
- TICAM1 (TIR domain containing adaptor molecule 1)
- TMCO1 (transmembrane and coiled-coil domains 1)
- TSPAN6 (tetraspanin 6)
- WASHC4 (WASH complex subunit 4)
- ZDHHC6 (zDHHC palmitoyltransferase 6)
- ZNF586 (zinc finger protein 586)

Set: CPC008 MCF7 24H-BRD-K09299610-10.0
